Organism: Homo sapiens
Source: Enrichr library LINCS L1000 Chem Pert
Set type: genes differentially expressed after treatment with a drug or compound
Resource: https://clue.io/

Up-regulated or higher (45):
DDX47, HBB, ASB6, CD3G, CAV2, HTR5A, EI24, EXD3, ULK2, RAD50, PNP, BET1, ADAMTS7, GNL3L, COL10A1, AOX1, PDLIM2, CAV3, NR1I2, AIRIM, GREM2, DYRK1B, ZNF821, GGCX, TAF1A,
DUSP7, CAPN1, HIC2, FEV, CCNA2, DNAH3, SLC39A4, APOE, PRG4, TP53, ITGB3, DUSP22, ESR1, ADH5, CALD1, NVL, HCCS, FDFT1, HTRA2, PRP4K

Down-regulated or lower (88):
CIITA, GSTA1, PRUNE1, NUSAP1, GTF2A1, CD86, ARMC8, CDKL5, RPN1, ANKRD27, DEGS1, AMD1, PSME2, DMWD, DAXX, TMEM258, GTPBP4, TFDP1, ZYX, OXCT1, EIF4G1, REX1BD, FUBP1, CEP97, GPX7,
CYP51A1, ELMO1, DDX28, MYL9, CDC6, FRAT1, HAGH, DUSP3, GMIP, DCAF7, KXD1, LSR, ASB1, CLDN9, APAF1, BTN3A1, GFI1B, GPX3, FRAT2, GRID2, RFC2, MBNL2, CD84, HADHA, HROB,
CDH18, ACTB, ARSB, DBN1, HYOU1, ASF1A, GPR25, HADHB, ARHGDIB, GPATCH3, ACOT13, RLBP1, CIC, CES3, CYP2D6, CD47, CASP1, H2AC8, TEDC2, GJB5, DLX4, GPR176, ABCD1, CFLAR, FGFR2,
ANXA3, FAM215A, STAT5B, GNAO1, ITGB5, SNCA, ERLIN1, TIMM17B, APC2, GUCA2B, CDK16, HAMP, ATP5MJ

Gene set: CPC015 MCF7 24H-wortmannin-10.0
